Organism: Homo sapiens
Source: Enrichr library LINCS L1000 Chem Pert
Set type: genes differentially expressed after treatment with a drug or compound
Resource: https://clue.io/

Up-regulated or higher (104):
ABL1, ADCY2, ADCY9, AKR1C2, AKT1, APOBR, APOE, ARHGAP28, ARHGAP32, ASRGL1, ATP2C1, BAX, BUB1, C2CD2, C2CD5, CA12, CALM1, CBFA2T2, CBLL1, CDC14A, CDC14B, CDC45, CDHR1, CDKN2D, CFAP45,
CHIC2, CHRDL1, CIC, CIZ1, CLPX, CLTA, COL8A2, CREB1, CRYGB, CRYGC, CTSB, CYP2W1, DAPK1, DAXX, DCAF10, DCAF11, DHRS12, DLGAP1, DNAJC6, DNMT3L, ENPP1, EP400, ERG28, ERLIN1, FBXO9,
GHR, GNAQ, GNB5, GPATCH3, GRID2, JUN, LOXL1, MAIP1, MNAT1, MSH6, NAXD, NOTCH1, NQO2, NRG1, OXCT1, PLP1, PLS3, PLXDC1, PLXNA1, PODXL, POLR2J, POLR3F, PPARG, PPP1R14B, PSME2,
PTGDR, RASGRF1, RBM15B, RFX1, RNASEH2A, RPL18, RPL31, RRP8, SIKE1, SLC22A1, SLC29A1, SLC38A6, SLC38A7, SLC3A2, SNAPC3, SNCA, SPINK2, SPPL2B, SQLE, SRC, SRGN, SRPK3, SSTR3, STAT5B, STK10,
STX1A, TFDP1, TGM2, ZNF586

Down-regulated or lower (22):
ADGRE3, ADGRL2, AKR1C1, ARHGAP15, ARHGAP25, ASGR2, ATF7IP, B3GALT1, CABIN1, CACFD1, CALU, CALY, CIB2, CNOT4, CPNE3, CYP1A1, DDX19A, DUSP22, NR4A2, PLXNB2, PTMA, SMC3

Set: CPC009 VCAP 24H-BRD-A75301702-10.0
